Organism: Homo sapiens
Source: Enrichr library L1000 Kinase and GPCR Perturbations
Set type: genes differentially expressed after knockdown, knockout, mutation or overexpression of the named gene
Resource: https://clue.io/

Up-regulated or higher (300):
RPS15, SCNN1G, FBXO24, ZIC4, UNC93B1, LOC400084, STK25, RPL7A, SCNN1D, RPL41, CRYBB2P1, CFAP46, BBLN, SLC52A1, VSX1, CFDP1, TARS2, EPB41L4A-DT, KIF17, RBM34, UNC13A, NDUFAF1, EVI5, MRPS34, C3orf18,
KCNQ1, TUB, TAF7L, RFX3, PAX3, MGC4859, BBS9, ADAM3A, ADGB, GEMIN7, CDKL5, KXD1, IRGC, MED7, CCL17, NMUR1, P2RX3, CROCC, PIWIL2, F2RL3, TOR4A, NME3, CDADC1, IFNA2, WSCD2,
FICD, SYT12, RPL7, TSGA10, FFAR3, TBX6, RAB40C, TAS2R9, PCDHA5, MYCNOS, NDUFB7, HESX1, OGG1, STEEP1, PAOX, ZFTRAF1, ACOXL, PLAAT2, TEDAR, PAX4, THAP3, LY6G6C, YJU2B, TBX5, SLC18A3,
GABRA4, DNAJC17, APC2, ZC3H15, RAB27A, RBPJL, GRIN2C, SLC22A17, EMC6, ZNF682, AKIRIN2-AS1, ROM1, TSSK1B, DMC1, MGAT3, RPS18, TP53BP1, LOC390940, TNR, GTF2F2, ZNF174, SLC25A14, CRYGD, SPATA31F2P, SP2,
IRS4, SEC14L3, LOC100130741, WNT8B, ADAM18, RCE1, DKFZP434C153, FLJ13224, ZNF771, ARMCX4, RIC3, NR2E3, OMP, RPLP0, CHRNA10, NPHP1, GPR45, CPLANE1, TELO2, RPL13A, EXOSC1, GIGYF2, FBXO28, METTL2B, GOLGA2P5,
CACNA1G, ADRA2B, PEX16, TCP11, SLC35B1, LOC646934, TRPC2, ACKR5, RBM41, SLC7A4, EDA, EFCAB6, FSHB, EEF1A1, TLX1, BRAP, LRIT1, PSMD7, FOXL1, KLHL1, SIGLEC8, PCDHB17P, PRAMEF12, BCL2L10, RHO,
GPR37L1, SLC66A1, GPR50, THRA, GADD45GIP1, JAK3, LINC01565, HNF4A, KRT83, HOXA3, FAM3A, NOP14-AS1, NUDT9, DZANK1, RANBP3, MAGEB3, TULP1, CABP2, DNAAF8, ATP5PB, SMAD5-AS1, SGF29, TP53AIP1, RPS24, MTNR1B,
IFT54, PILRA, KCNA10, CTNS, PCDHA10, BCO1, EGFR, IQCK, KLF17P1, LPAL2, SIAH1, DOP1A, PRDM9, SNX11, OR7C1, ZNF639, DDX49, RPL12, AAGAB, ARL3, RXFP3, TGFB3, FCGR1A, SLC4A5, CISD1,
PIAS1, ASMT, RPL23AP7, EFNB3, GCK, PTK2B, PAM16, ZNF442, TNP2, PLCB2, GDNF, ANKRD36BP2, N4BP1, TRMT61A, FAM224A, RPA4, ZCCHC14, OR2H1, VENTXP1, EPOR, PMS2P4, H1-1, USP8, DRC11, RNH1,
GYPE, LOC441204, SOCS1, SUPT20H, PPP4R2, TRAFD1, ANKMY1, DGKE, EMC3, SAFB, ZNHIT2, USP32, KRT19P2, DPYSL4, KCNC2, SUGP1, CFAP410, H2AC15, DNAH9, KSR1, CYP2R1, MAPK4, PLA2R1, SURF2, FBXW10B,
MIP, BTG4, BTK, PRPF31, RPS10, MYO15A, MTF1, TAS2R10, RPL23A, TTC38, MTMR6, CFAP43, MC2R, DNAJC28, ARHGEF4, GLP1R, AOC4P, RPS3A, CHRNB2, PLA2G2F, NRL, KCNH6, PRMT8, RBKS, GSC2,
ALX3, SEC61G, OR2J2, KIAA1654, FOXB1, RSU1, ZNF34, CCDC40, H2BC3, NOX3, ABCC8, LINC03124, TBX10, HEXA-AS1, BMP4, PDX1, CNGB1, GLRA3, SLC15A1, GAS8-AS1, UBXN1, CD180, BLZF1, PVT1, HPS1

Down-regulated or lower (300):
AAK1, ABHD17B, ABI2, ACOT9, ACTB, ADAM22, ADAM5, ADAMTS6, ADARB1, ADI1, AFF2, AHI1, AKAP6, AKT2, ANGEL1, ANKFY1, ANKLE2, APBA1, ARFRP1, ARHGAP26, ARHGEF12, ARIH2, ASH1L, ATG10, ATP6V1D,
B3GALT1, B3GALT5, B4GALT6, BIN3, BIN3-IT1, BMP10, BTRC, C1orf159, C2CD2L, CADM3, CAMK1G, CAPN6, CD320, CDC14A, CDK13, CDK19, CDK2, CDON, CEBPA, CEP250, CEP43, CGGBP1, CHM, CLCF1, CLK2,
CNOT4, COL19A1, CREB1, CREBZF, CSTF1, CTDSPL, CXCL2, CYLC2, CYP7B1, CYREN, DAG1, DBNDD1, DCTD, DDX4, DFFB, DGCR2, DHX15, DLG2, DMWD, DNM1L, DSTYK, EEF1AKMT2, EFNA2, ELMO2, EMC1,
EPB41, EPCAM, EPM2A, EVC, EXOG, EXTL1, EXTL3, FAM120A, FAM153A, FANCC, FBXO7, FKRP, GABPA, GABRB2, GABRR1, GALR1, GAPDH, GGA3, GK2, GLE1, GLI2, GMEB2, GNAQ, GNG3, GP6,
GPR22, GPR3, GPR39, GRIA3, GRIK3, GRIN2B, GRM8, GUCA1B, HADH, HEXIM1, HFE, HIC1, HLA-DMA, HLA-DOA, HLA-DRB6, HLCS, HNRNPA3P1, HOXB8, HOXB9, HTR6, IFNA21, IFNA7, IFT122, IGHG1, IKZF2,
IL1RAPL1, IL1RAPL2, INPP4A, INTS1, ITGB3, JPT2, KANSL3, KCNG1, KCNJ10, KCNJ9, KCTD2, KCTD20, KDM4A, KIAA0509, KIAA1549L, KISS1, KLHL22, KLHL29, KMT2A, KRT35, KRT38, LARGE1, LGALS13, LIMD1, LOC441601,
LOC51145, LOXL3, LZTS1, MAGEB4, MALT1, MAPK14, MAPK8, MAPK9, MBTPS2, MC5R, MCM3AP, MED14, MED31, MEPE, MMP16, MMP26, MSL3, MTNR1A, MYH15, MYH7B, NCBP1, NELFCD, NF2, NFKB2, NPAT,
NRF1, NSUN7, NUDT7, NUP85, OPN1SW, OPRK1, OPRM1, OR10J1, OR11A1, OR1E1, OR7A17, OR7A5, OR7E156P, OTOR, P2RY4, PARP2, PCDHGC3, PCNA, PDE8A, PHF2, PHF24, PHKA2, PHLPP2, PHTF2, PIGO,
PLD1, PLEKHG6, POLG, POLR3D, PON1, POTEKP, POU3F2, POU6F2, PPIL6, PRKCE, PRKN, PRPS2, PRRC2B, PRUNE1, PSMB4, PTPN12, PURG, RAB11FIP3, RAD54L2, RAE1, RAPGEF1, RBMY2FP, RFX5, RGS11, RIPK1,
RNF41, RPA1, RPL8, RPS27, RS1, RXRB, SCAND2P, SCARB1, SCYL3, SEMA4F, SENP3, SETDB1, SH3TC2, SHMT1, SIK2, SKP1, SLC11A2, SLC25A40, SLC2A4, SLC30A3, SLC35H1, SLC41A3, SLC4A8, SMG9, SNRPB,
SNTB2, SOS2, SOX14, SP1, SPANXC, SPECC1L, SPIDR, SPTAN1, SRSF7, SSX7, ST3GAL4, STRN, SYDE1, SYN3, TAAR2, TACR1, TAF4, TAS2R13, TAS2R3, TBP, TESPA1, THOC5, TIA1, TLE1, TMEM115,
TMF1, TOM1L2, TOP3A, TRD, TRPM8, ULK4, USP22, USP29, UTRN, UTY, VDAC1, WIPF2, XCR1, ZC3H11A, ZCCHC4, ZFY, ZNF253, ZNF287, ZNF335, ZNF41, ZNF440, ZNF471, ZNF592, ZNF672, ZNF816

Set: CDK19 knockdown 96h A375
